Organism: Homo sapiens
Source: Enrichr library LINCS L1000 Chem Pert
Set type: genes differentially expressed after treatment with a drug or compound
Resource: https://clue.io/

Up-regulated or higher (26):
ACAA2, ANXA11, ATG4A, ATP6V1E1, ATXN10, BCLAF1, CCR1, CEBPZ, CERS4, CLCNKB, CLDN7, CTBP2, CYP2R1, EMC7, FAM149B1, GNL3L, HOMER2, ISYNA1, JPT2, LRP2, OXCT1, PRPF18, PSIP1, PTPN21, RPN1,
TAFAZZIN

Down-regulated or lower (46):
PHC1 BLK MAPKAPK2 CNOT4 ACTB RUVBL1 CCDC40 CAPN3 MYL9 AMD1 RECK DCPS ZSCAN5A NPRL2 NRSN2 CA4 TM9SF3 CALM1 DUSP3 LOC100287387 FOLH1 COPB2 ANKRD12 CD81 CCDC33
CES3 DHX9 NUS1P3 NAV2 NPAS1 CEP97 GM2A CLN3 ZSCAN2 CCL18 DCP1A BABAM2 SYPL1 ERBB2 DDX3X CCDC91 DNASE2 TCF12 GAP43 EP300 C14orf93

Gene list: CPC003 PC3 24H-podofilox-10.0
